gemfibrozil-2277
Homo sapiens, Harmonizome dataset CMAP Signatures of Differentially Expressed Genes for Small Molecules

Set type: small molecule perturbation
Association: gene-small molecule associations by differential expression of gene following small molecule perturbation
Measurement: gene expression by microarray

Increased expression (100):
- ABCC8 (ATP binding cassette subfamily C member 8)
- ACAP1 (ArfGAP with coiled-coil, ankyrin repeat and PH domains 1)
- ACKR5 (atypical chemokine receptor 5)
- ACTL8 (actin like 8)
- ADGRL3 (adhesion G protein-coupled receptor L3)
- AKR1D1 (aldo-keto reductase family 1 member D1)
- AKT2 (AKT serine/threonine kinase 2)
- ANKLE2 (ankyrin repeat and LEM domain containing 2)
- BCL11A (BCL11 transcription factor A)
- BLNK (B cell linker)
- BMP10 (bone morphogenetic protein 10)
- BST2 (bone marrow stromal cell antigen 2)
- C1QL1 (complement C1q like 1)
- CAVIN1 (caveolae associated protein 1)
- CD3D (CD3 delta subunit of T-cell receptor complex)
- CD4 (CD4 molecule)
- CDC42EP1 (CDC42 effector protein 1)
- CFHR4 (complement factor H related 4)
- CHST3 (carbohydrate sulfotransferase 3)
- CNTN5 (contactin 5)
- CRYGD (crystallin gamma D)
- CSF2 (colony stimulating factor 2)
- CTIF (cap binding complex dependent translation initiation factor)
- DCTN2 (dynactin subunit 2)
- DNAJC4 (DnaJ heat shock protein family (Hsp40) member C4)
- DOP1B (DOP1 leucine zipper like protein B)
- DRP2 (dystrophin related protein 2)
- DYNC1LI2 (dynein cytoplasmic 1 light intermediate chain 2)
- FBLN1 (fibulin 1)
- FUT7 (fucosyltransferase 7)
- GPATCH4 (G-patch domain containing 4 (gene/pseudogene))
- GPER1 (G protein-coupled estrogen receptor 1)
- GPR137 (G protein-coupled receptor 137)
- GPR157 (G protein-coupled receptor 157)
- GPR37L1 (G protein-coupled receptor 37 like 1)
- GREB1L (GREB1 like retinoic acid receptor coactivator)
- GSTP1 (glutathione S-transferase pi 1)
- HAAO (3-hydroxyanthranilate 3,4-dioxygenase)
- HDAC7 (histone deacetylase 7)
- HMGN5 (high mobility group nucleosome binding domain 5)
- IL11 (interleukin 11)
- KCNJ4 (potassium inwardly rectifying channel subfamily J member 4)
- KCNJ5 (potassium inwardly rectifying channel subfamily J member 5)
- KIF25 (kinesin family member 25)
- KIF25-AS1 (KIF25 antisense RNA 1)
- KIFC3 (kinesin family member C3)
- LOX (lysyl oxidase)
- LRRFIP1 (LRR binding FLII interacting protein 1)
- MC2R (melanocortin 2 receptor)
- MMP13 (matrix metallopeptidase 13)
- MNMIP1 (manchette microtubule inner protein 1)
- MRC2 (mannose receptor C-type 2)
- MSR1 (macrophage scavenger receptor 1)
- MUC8 (mucin 8)
- MYL4 (myosin light chain 4)
- NDUFA5 (NADH:ubiquinone oxidoreductase subunit A5)
- NGF (nerve growth factor)
- NR2F1 (nuclear receptor subfamily 2 group F member 1)
- NR6A1 (nuclear receptor subfamily 6 group A member 1)
- OAZ3 (ornithine decarboxylase antizyme 3)
- OGA (O-GlcNAcase)
- P2RX1 (purinergic receptor P2X 1)
- PARD6B (par-6 family cell polarity regulator beta)
- PARVB (parvin beta)
- PDC (phosducin)
- PDHA2 (pyruvate dehydrogenase E1 subunit alpha 2)
- PFKFB2 (6-phosphofructo-2-kinase/fructose-2,6-biphosphatase 2)
- PHLPP2 (PH domain and leucine rich repeat protein phosphatase 2)
- PICALM (phosphatidylinositol binding clathrin assembly protein)
- PLD1 (phospholipase D1)
- POFUT1 (protein O-fucosyltransferase 1)
- PON1 (paraoxonase 1)
- PRSS3 (serine protease 3)
- PSD3 (pleckstrin and Sec7 domain containing 3)
- RABGAP1 (RAB GTPase activating protein 1)
- RUNX1 (RUNX family transcription factor 1)
- SARDH (sarcosine dehydrogenase)
- SCNN1B (sodium channel epithelial 1 subunit beta)
- SLC2A5 (solute carrier family 2 member 5)
- SLC39A9 (solute carrier family 39 member 9)
- SOX10 (SRY-box transcription factor 10)
- SPTBN1 (spectrin beta, non-erythrocytic 1)
- SRGN (serglycin)
- SSX3 (SSX family member 3)
- STMN2 (stathmin 2)
- SZT2 (SZT2 subunit of KICSTOR complex)
- TAOK2 (TAO kinase 2)
- TIMP3 (TIMP metallopeptidase inhibitor 3)
- TMEM63A (transmembrane protein 63A)
- TNFAIP3 (TNF alpha induced protein 3)
- UCHL1 (ubiquitin C-terminal hydrolase L1)
- UPK3B (uroplakin 3B)
- USB1 (U6 snRNA biogenesis phosphodiesterase 1)
- VPS13D (vacuolar protein sorting 13 homolog D)
- XRCC6 (X-ray repair cross complementing 6)
- ZBED4 (zinc finger BED-type containing 4)
- ZFAND5 (zinc finger AN1-type containing 5)
- ZNF419 (zinc finger protein 419)
- ZNF721 (zinc finger protein 721)
- ZSWIM1 (zinc finger SWIM-type containing 1)

Decreased expression (100):
- GLS2 (glutaminase 2)
- CUZD1 (CUB and zona pellucida like domains 1)
- STMN3 (stathmin 3)
- TFF2 (trefoil factor 2)
- LYL1 (LYL1 basic helix-loop-helix family member)
- PARP16 (poly(ADP-ribose) polymerase family member 16)
- ZNF204P (zinc finger protein 204, pseudogene)
- GALNT12 (polypeptide N-acetylgalactosaminyltransferase 12)
- BMP4 (bone morphogenetic protein 4)
- MTA2 (metastasis associated 1 family member 2)
- DUSP2 (dual specificity phosphatase 2)
- CACNA2D2 (calcium voltage-gated channel auxiliary subunit alpha2delta 2)
- ACADS (acyl-CoA dehydrogenase short chain)
- ADTRP (androgen dependent TFPI regulating protein)
- MRPL41 (mitochondrial ribosomal protein L41)
- GTF3C5 (general transcription factor IIIC subunit 5)
- RAB36 (RAB36, member RAS oncogene family)
- ZNF76 (zinc finger protein 76)
- FAM184A (family with sequence similarity 184 member A)
- TCP10L3 (t-complex 10 like 3 (pseudogene))
- PLEKHO2 (pleckstrin homology domain containing O2)
- FLCN (folliculin)
- ZFHX3 (zinc finger homeobox 3)
- ZNF254 (zinc finger protein 254)
- ACTG2 (actin gamma 2, smooth muscle)
- ALS2CL (ALS2 C-terminal like)
- SERPINA5 (serpin family A member 5)
- ZNF136 (zinc finger protein 136)
- SERPINE2 (serpin family E member 2)
- NDE1 (nudE neurodevelopment protein 1)
- MALL (mal, T cell differentiation protein like)
- GFI1 (growth factor independent 1 transcriptional repressor)
- ZNF197 (zinc finger protein 197)
- N4BP3 (NEDD4 binding protein 3)
- GASK1B (golgi associated kinase 1B)
- ZNF747 (zinc finger protein 747)
- GABRR2 (gamma-aminobutyric acid type A receptor subunit rho2)
- NRGN (neurogranin)
- PLEKHA6 (pleckstrin homology domain containing A6)
- FAM76A (family with sequence similarity 76 member A)
- TSC22D4 (TSC22 domain family member 4)
- POLH (DNA polymerase eta)
- DGAT1 (diacylglycerol O-acyltransferase 1)
- DDX54 (DEAD-box helicase 54)
- ZNF574 (zinc finger protein 574)
- ITPKC (inositol-trisphosphate 3-kinase C)
- DNMT3A (DNA methyltransferase 3 alpha)
- BFSP1 (beaded filament structural protein 1)
- ODAD2 (outer dynein arm docking complex subunit 2)
- SEMA4D (semaphorin 4D)
- WLS (Wnt ligand secretion mediator)
- CILP (cartilage intermediate layer protein)
- LIF (LIF interleukin 6 family cytokine)
- B3GALT4 (beta-1,3-galactosyltransferase 4)
- JPH3 (junctophilin 3)
- KLHL28 (kelch like family member 28)
- ZKSCAN3 (zinc finger with KRAB and SCAN domains 3)
- LY6G6C (lymphocyte antigen 6 family member G6C)
- TRPV1 (transient receptor potential cation channel subfamily V member 1)
- FBXW4P1 (F-box and WD repeat domain containing 4 pseudogene 1)
- RCBTB2 (RCC1 and BTB domain containing protein 2)
- POMT2 (protein O-mannosyltransferase 2)
- LTC4S (leukotriene C4 synthase)
- PLEKHF1 (pleckstrin homology and FYVE domain containing 1)
- SH3TC1 (SH3 domain and tetratricopeptide repeats 1)
- SCRN3 (secernin 3)
- H2AC14 (H2A clustered histone 14)
- CLCF1 (cardiotrophin like cytokine factor 1)
- GRPR (gastrin releasing peptide receptor)
- HNRNPA3P1 (heterogeneous nuclear ribonucleoprotein A3 pseudogene 1)
- SLC30A3 (solute carrier family 30 member 3)
- VAX2 (ventral anterior homeobox 2)
- TIMM50 (translocase of inner mitochondrial membrane 50)
- OSMR (oncostatin M receptor)
- POLR1G (RNA polymerase I subunit G)
- ITGA2 (integrin subunit alpha 2)
- TOM1 (target of myb1 membrane trafficking protein)
- BTF3P12 (basic transcription factor 3 pseudogene 12)
- BEGAIN (brain enriched guanylate kinase associated)
- YY2 (YY2 transcription factor)
- CDK18 (cyclin dependent kinase 18)
- ATP8B2 (ATPase phospholipid transporting 8B2)
- GATA4 (GATA binding protein 4)
- KREMEN2 (kringle containing transmembrane protein 2)
- RNF208 (ring finger protein 208)
- TOPORS (TOP1 binding arginine/serine rich protein, E3 ubiquitin ligase)
- PAIP2B (poly(A) binding protein interacting protein 2B)
- FLJ11710
- CAMTA2 (calmodulin binding transcription activator 2)
- EXOC6B (exocyst complex component 6B)
- ZFP37 (ZFP37 zinc finger protein)
- RNPEPL1 (arginyl aminopeptidase like 1)
- GRB7 (growth factor receptor bound protein 7)
- SLC17A2 (solute carrier family 17 member 2)
- ABL2 (ABL proto-oncogene 2, non-receptor tyrosine kinase)
- C22orf46P (chromosome 22 open reading frame 46, pseudogene)
- PTPRS (protein tyrosine phosphatase receptor type S)
- SPTBN2 (spectrin beta, non-erythrocytic 2)
- RELB (RELB proto-oncogene, NF-kB subunit)
- IPO8 (importin 8)
